# GSE71972 9 V 12 HISTAMINE HUMAN

Organism: Homo sapiens
Source: Enrichr library RummaGEO DrugPerturbations 2025
Set type: genes differentially expressed after treatment with a drug or compound
Resource: https://rummageo.com/

Up-regulated or higher (29):
- DYNLL1 (dynein light chain LC8-type 1)
- TAMALIN (trafficking regulator and scaffold protein tamalin)
- IER2 (immediate early response 2)
- ID3 (inhibitor of DNA binding 3)
- ADAMTS1 (ADAM metallopeptidase with thrombospondin type 1 motif 1)
- NRARP (NOTCH regulated ankyrin repeat protein)
- SEMA4C (semaphorin 4C)
- MYOD1 (myogenic differentiation 1)
- CRH (corticotropin releasing hormone)
- HES5 (hes family bHLH transcription factor 5)
- SNAI1 (snail family transcriptional repressor 1)
- C11orf96 (chromosome 11 open reading frame 96)
- LRRC32 (leucine rich repeat containing 32)
- THBD (thrombomodulin)
- ZC3H12A (zinc finger CCCH-type containing 12A)
- TRA2B (transformer 2 beta homolog)
- FUT1 (fucosyltransferase 1 (H blood group))
- LOC102724428 (salt inducible kinase 1B (putative))
- SRSF3 (serine and arginine rich splicing factor 3)
- KLF4 (KLF transcription factor 4)
- IFRD1 (interferon related developmental regulator 1)
- SPATA2L (spermatogenesis associated 2 like)
- SOX18 (SRY-box transcription factor 18)
- TP53TG3F (TP53 target 3 family member F)
- KRTAP5-2 (keratin associated protein 5-2)
- ITPRIP (inositol 1,4,5-trisphosphate receptor interacting protein)
- ID1 (inhibitor of DNA binding 1)
- CSRNP1 (cysteine and serine rich nuclear protein 1)
- TCIM (transcriptional and immune response regulator)

Down-regulated or lower (6):
- ACTL10 (actin like 10)
- ENO4 (enolase 4)
- FCGR1A (Fc gamma receptor Ia)
- GNG5B (G protein subunit gamma 5B)
- GPR39 (G protein-coupled receptor 39)
- UBD (ubiquitin like modifier D)

Study: GSE71972
